Organism: Homo sapiens
Source: Enrichr library LINCS L1000 Chem Pert
Set type: genes differentially expressed after treatment with a drug or compound
Resource: https://clue.io/

Up-regulated or higher (17):
- S100P (S100 calcium binding protein P)
- PHLDA1 (pleckstrin homology like domain family A member 1)
- HSPA6 (heat shock protein family A (Hsp70) member 6)
- HSPA1A (heat shock protein family A (Hsp70) member 1A)
- AKR1C1 (aldo-keto reductase family 1 member C1)
- DLK1 (delta like non-canonical Notch ligand 1)
- HSPA8 (heat shock protein family A (Hsp70) member 8)
- RAMP1 (receptor activity modifying protein 1)
- DNAJB1 (DnaJ heat shock protein family (Hsp40) member B1)
- AKR1C3 (aldo-keto reductase family 1 member C3)
- AKR1C2 (aldo-keto reductase family 1 member C2)
- ANKRD10 (ankyrin repeat domain 10)
- BAG3 (BAG cochaperone 3)
- DDIT4 (DNA damage inducible transcript 4)
- HMOX1 (heme oxygenase 1)
- TPBG (trophoblast glycoprotein)
- PALLD (palladin, cytoskeletal associated protein)

Down-regulated or lower (13):
- MT1E (metallothionein 1E)
- FOLR1 (folate receptor alpha)
- DLD (dihydrolipoamide dehydrogenase)
- NFIB (nuclear factor I B)
- POSTN (periostin)
- PCLAF (PCNA clamp associated factor)
- FZD6 (frizzled class receptor 6)
- PEG10 (paternally expressed 10)
- PSIP1 (PC4 and SRSF1 interacting protein 1)
- RPIA (ribose 5-phosphate isomerase A)
- MT1X (metallothionein 1X)
- C6orf62 (chromosome 6 open reading frame 62)
- TFPI2 (tissue factor pathway inhibitor 2)

Gene set: LJP006 BT20 3H-celastrol-0.37
